Gene list: A549 SRT2104 10NM 72H
Species: Homo sapiens
Database: Enrichr library Sciplex Drug Perturbation Signatures 2025
Set type: genes differentially expressed after treatment with a drug or compound
Resource: https://jaspar.elixir.no/

Up-regulated or higher (499):
ZKSCAN1, IRAK2, LGSN, ALPK2, TRAM1, CASP9, BPTF, ALG13, SQSTM1, PI4KA, FAM193A, SPATA6L, EPB41L5, GAA, PACS1, TAF15, BCL2L13, NEK10, SLC2A13, TNS4, NINL, CAPRIN2, HSD17B14, STX4, MYO15B,
SLC7A11, RIOK3, DHCR7, GAK, GAREM1, RNASEH1, PSAT1, NRDC, JUP, BMPR1A, COL4A3, ARHGAP9, RPRD2, SNTB2, GLS2, PLCD3, ITGAV, ETV4, RAPH1, SMC6, PCNP, RHOA, MAGI2, BICD1, TOM1L2,
SIK3, LRRC37A3, ECE1, CDK19, CLIP1, PLS3, KLHDC4, ZBTB20, ELL2, PILRA, SNX27, GABARAPL1, GGPS1, ZFAND3, SAMD12, USP53, CMTM4, AKT3, SOS1, EIF2S1, TCP11L2, FHIT, ZSWIM7, STYXL1, THOC2,
CHD6, SYTL2, NT5C2, GEN1, TRERF1, ARHGEF28, TRIM56, SSH2, ATRX, DENND1A, SPINT2, CLIP4, PLCB1, TXNRD1, ATP1B1, MEGF8, KATNIP, DTNB, SOCS4, EPS15, CCDC57, WDFY3, AKR1C1, NR4A2, NAA50,
HSPA9, LPP, PCNX2, ETF1, PRKAR1B, ARHGAP5, PITPNM2, DNMT3A, TGFB2, ZFAND5, SREBF2, ARL15, IER3, ADAM9, ITGB5, MISP, SREBF1, SLC4A7, ARIH1, MYO5C, LURAP1L, ENOSF1, DUSP4, TIGAR, GPR75-ASB3,
TPD52L1, SMIM31, FAF2, B4GALT5, FGF13, HSPH1, NUAK1, C1S, HERC4, TANC1, BMPR1B, AHCYL2, SNRPD3, DMXL1, KLF3, ZCCHC7, DSTYK, ATP1B3, AFTPH, MRTFA, SPECC1, RAD51B, NCOA1, TM4SF20, TGFB1,
RHOBTB3, CD46, MORF4L1, WWOX, INO80D, HAUS2, SMOC1, ATP6V0E1, STRBP, RALGPS2, EIF4G3, HAGH, SLC35F3, WAC, BICDL1, SCMH1, LDLRAD4, PTPRK, SLC35B4, CNTNAP3B, NQO1, H2AC6, MYO9A, PAQR5, FOSB,
SPIRE1, TM4SF18, GPX2, TUT4, INVS, HOMER2, OSGIN2, AKAP9, TRIO, ANKIB1, ST3GAL6, MTFMT, KPNA1, CDC42EP4, VSIG10, CALD1, DNAH14, FBXO33, VPS13B, EREG, SCD, SHLD2, ARID2, DDIT3, PTGR1,
FGD6, TNS3, PRKN, CPEB2, BLVRB, GNAQ, TECPR1, AHI1, DPYSL2, PLOD2, TFE3, DAPK1, TNKS, AKR1B10, TAOK3, ZFP36L1, TNFSF15, YWHAG, PRP4K, SYT1, CAPN8, DCTN4, TNFRSF10B, DIS3L, FRMD3,
PTPN4, ARL4C, HIF1A, AK1, BCAS3, MEF2D, GGT7, ADCY9, ARHGAP18, LITAF, KCNT2, KCTD20, FGL1, SYNJ2BP, THRB, PCSK6, SDCCAG8, EPHX1, MLPH, STX16, MYOF, BTRC, ABCC4, LRP5, PRKD2,
CRY1, SLC30A9, ZNF518A, S100A4, HIP1, MAML3, ACYP2, EXOC6B, STAT3, USP32, POC1B, PDIA3, TGIF1, EGFR, CHFR, SERPINE1, NR4A1, SNX25, LRRC36, LMNA, CAPN2, GALK2, MINDY2, SLC38A1, HLCS,
LRRK2, REEP3, MGLL, LRMDA, CARS1, GYS1, SMIM44, NCOA6, KYAT1, DMGDH, AKR1B1, ARID1B, SLC5A3, UBASH3B, RALGAPA2, MAP2K5, ABCG1, PLXNA2, FER, FRY, GNL2, WASF2, SEL1L3, CHGB, WDFY2,
PLCXD3, APP, SRP54, TMEM87B, RGS17, DSTN, TACC1, UBXN2A, TACC2, CDC42BPA, SUFU, CARMIL1, FAM13B, TRAPPC12, CYP27C1, FAM177A1, CNTN1, LHFPL2, SETBP1, PKD1L2, ANKS1B, TBC1D17, SLC7A5, SLC38A10, ERRFI1,
RAB1A, GAPVD1, RARRES1, PCSK5, VGLL4, TBC1D8, ANKRD11, N4BP2L2, GRAMD1B, TRIB3, SFTPA2, NEDD4, SH3KBP1, SLC35D2, CNKSR3, PLD3, RAB34, ASAP1, HEATR5B, CEMIP2, NEBL, NAMPT, TIPARP, TBL1X, GDF15,
AGFG1, PCDHB16, VASP, TMEM65, CRK, NFE2L2, DLG1, STAT6, GOLT1A, ARHGAP26, NR1D2, NR5A2, IP6K2, MDM2, HEATR5A, PLPP1, TRIM37, DEPDC5, OPHN1, MSI2, SPAG1, RRP12, ABCG2, SLC20A1, TMC7,
PNPLA8, ZFX, ITM2B, USP54, GART, STAT5B, NRP2, ZFYVE9, FEZ2, CCAR1, RPH3AL, DOCK4, FNBP1, NR6A1, GSR, MAP3K10, CDH17, MBNL2, NAPEPLD, PLA2R1, TPM4, ARHGEF2, CLU, SMARCA1, GSN,
PPARG, CYSTM1, FAM135A, GATAD2B, SH3D19, PPP4R3A, UBR4, LPIN1, PPP1R21, ANAPC1, FCGBP, MBD5, NUB1, PCMTD1, BMERB1, ULK1, COL4A4, NCOR1, DNAAF9, ITM2C, EZR, BAZ2B, CUX1, WDR41, AUTS2,
BCAS2, CHD9, ZBTB4, DHRS3, TMBIM6, CTSD, GALM, TRAPPC9, CHDH, PDE8A, LRP10, ESYT2, ENSA, TOP6BL, GPRC5A, PATJ, BFAR, SLC38A2, SLC25A13, PPP1R9A, GRB14, KLRG1, STOM, ANK3, NRG1,
TTC39B, RERG, FOXN3, NCKAP5, CKAP5, EDN1, FBXL20, KLHDC10, PSME4, ABCC3, FUT8, YARS1, RANBP17, CNNM1, ARF4, UTRN, UGDH, SMG5, ITGA10, NCEH1, TUFM, CD9, LINGO2, LRRFIP1, GNB1,
PPP6R2, CCNY, THSD7A, RETREG3, NTN4, MKLN1, CP, GARRE1, ARHGAP42, PCED1B, DUSP5, TANC2, PXMP2, CLIP2, NUMB, FAM174B, KANK1, SUPT6H, DGUOK, VPS36, TSG101, GTF2E2, WDR45B, MTHFD1L

Down-regulated or lower (500):
AHNAK2, PLCH1, MUSK, MAP1B, RNF19A, MYO10, RBMX, CMIP, RPL15, PPP3CA, TATDN1, MRPS34, TGM2, CLDN2, ACER3, GSK3B, IGF1R, UQCRQ, DIS3L2, SSR3, PBX3, NFAT5, CHD8, CORO1C, PGRMC1,
HP1BP3, CMSS1, TUBB, PIK3CB, HSP90AA1, SH3RF1, RTN4RL2, MORC4, MAN1A2, YWHAQ, BLTP2, RPL19, HADHA, YWHAB, NAP1L1, RAB14, NOL10, ADAM10, RHOBTB1, FLNB, MYLK, DLGAP3, MCM8, METAP2, WDHD1,
PARP4, PALS1, LAMA5, RPS8, YAP1, RPL27, HSPA8, LRBA, SRBD1, HNF1B, ACTG1, ARID4B, SLCO3A1, EPB41L1, GAPDH, SLC22A3, NCAPG2, PTPRA, AP2B1, GPHN, EIF5AL1, NEDD9, TFCP2, CSE1L, NUCKS1,
PDCD6IP, BABAM2, TRIM28, EPS8, SNRPD2, SLC25A43, TMOD3, RNF43, PLEC, PCDH9, PSD3, NLN, ATP2A2, LIMD1, MED27, RPS11, NRP1, FOXK1, ANP32B, DICER1, LGR4, GPR39, MED13L, SRGAP1, MUC5B,
ZNF146, VCAN, CTCF, GLI2, ANXA2, PKM, TOP1, PDGFD, LAMB1, SERPINA2, SRPK1, ALDH3A1, CYP24A1, CRIM1, PHIP, HECW1, RPL35, CBX5, RPL7A, AKR1C2, TM4SF4, SYNE2, LIMCH1, FAM13A, ALDH1A1,
ZSCAN5A, NUP107, VPS72, CACNA2D1, IGFBP4, MTUS1, RPTOR, PDE3A, TMSB4X, RHOF, MSH6, FBL, ITGB1, SPTLC2, FLNA, ASXL1, DROSHA, TMPO, TPI1, PDE4D, GTF3C4, DNAJA1, COX8A, SF3B1, VPS53,
S100A11, LRP6, MAPK14, AKR1C3, TM4SF1, PIAS1, SLC45A4, SET, SETD5, SCN9A, FANCI, SBNO1, FARP2, CPNE4, PDXDC1, ZNRF3, THSD4, HSP90B1, GMDS, ROCK2, URI1, VTI1A, RHPN2, KMT2C, ANXA4,
ACACA, REV1, SPATS2L, P4HB, MAP3K11, PAWR, ATP8B1, SCFD1, ACLY, ARHGAP12, KYNU, SP3, HNRNPC, MKI67, TUBA1B, BRCA1, WDR70, MTCL1, RAPGEF1, SLC12A2, MCU, CENPF, GSTP1, RPL28, KMT5B,
BICC1, TCF7L2, UBE2K, PABPC1, ANXA13, EFNA5, AOPEP, TOPBP1, CSGALNACT1, ERC2, ENO1, UGP2, MPG, RPS27A, EVA1C, PLEKHA7, SEPTIN9, PDIA4, GPATCH8, ALCAM, PTBP1, PRRC2C, EGLN1, TKT, MSRB3,
GOLGA2, PA2G4, PHACTR2, PARN, DPY19L1, RPS3, SCFD2, NVL, PDLIM5, PDE4B, FANCA, HRNR, TBX18, TAOK1, DDX55, PRKDC, INPP4B, USP34, BASP1, ANTXR1, ZNF652, MAP4K4, STX8, MAP4K5, CTBP2,
PUS7, NUCB2, LOC112694756, RPS27L, DOCK5, SPIDR, DENR, USP9X, FADS2, EML4, UBE2O, PTK2, RPSA, SIL1, HSPD1, RPL23, RPS19, SNX5, UNC13A, SEPTIN7, SND1, STRN3, IQGAP1, ATL2, NR3C1,
KIAA0232, GRK5, SDAD1, PSMB7, PHACTR4, FAF1, PRKCA, NSD3, CD81, STIL, GPC6, MYO18A, TMSB10, PAPPA, EXT1, UBL4A, PLEKHA6, ANKRD28, PRAG1, SBF2, SMC4, UBAP2, PHC3, PTPRS, XRCC5,
ROBO1, PHGDH, PCCA, SHANK2, OLA1, POLR2A, DCBLD2, JMJD1C, MRPL13, IMMT, RPL30, RERE, MTREX, BTBD9, GABRB3, DGKD, H1-10, SHTN1, VDAC2, ADNP, CLN6, GPRIN3, MRPS35, NSD2, BRI3BP,
PITPNC1, GPD2, EDF1, MAPKAP1, HILPDA, CPLX2, CENPP, LRIF1, RAB10, PALS2, RARS1, ARHGAP24, PDE10A, IPO7, HDLBP, MRPS27, SPTBN1, LDHA, PHB1, PDE1C, CALR, HSPB1, SMAD2, CENPK, FN1,
LONRF2, RPS2, ANP32A, ARHGAP21, DDX56, PTGES2, DENND5B, AKAP12, KNOP1, KRT81, XRCC2, MAP7, NFX1, MUC5AC, ADAM17, DIAPH3, RPL7L1, ACOD1, GNPDA1, AGR2, CCND3, SNX17, MYO1E, ARPC2, COMMD10,
KRT7, RPS16, RPLP1, ACTN4, KRT8, GALNT10, KPNA2, LMNB2, MICAL3, KPNB1, PCNX4, SCN8A, RAB2A, RAD18, STK24, TRPM7, MTHFD1, UBR1, SLC23A1, PCYOX1, EHBP1, RPL18, TP63, CCT7, RPL8,
POTEF, AUP1, PTPRM, TUG1, LAMC1, PFN1, TGFBR2, CTSL, TBC1D9, PLD5, ALDH3B1, KAT6A, DUSP16, PALLD, CLTC, DIP2C, TTC28, GCLC, SMAD3, AKAP13, TOP2A, UIMC1, BRAF, NOP56, SETD2,
FAU, NBEAL1, CSNK2A2, FTH1, B4GALT1, PAN3, RBM47, UNC13B, RBFOX3, CANX, PPIB, PDE7B, IMMP2L, RBL1, MGST1, ILF3, TRIM33, WWC1, ULK4, ECPAS, RSPO3, CD44, PAFAH1B1, DENND4C, EPAS1,
UBE3A, PLCB4, HSPG2, EWSR1, PKP4, LDHB, SIPA1L3, TAGLN2, ABCC1, KMT2E, CTNNA1, PDS5A, GPAT3, EIF4B, RPL13A, FGD4, TPX2, FAM107B, FGFR1, CCDC88A, CCND1, PBX1, NUBPL, ADGRA3, SERGEF,
AGAP1, USP25, FTL, RPS29, CBX3, PLA2G4A, LPGAT1, AHSA1, SSR2, NCOA3, PUM1, PDZD8, ZSWIM6, NCOR2, ACSL3, KRT18, ASPM, FLVCR1, MVP, PARD3, COMMD1, CEP128, MEIS2, CA12, RBPMS
